Gene set: CPC019 A375 6H-BRD-K83509924-10.0
Species: Homo sapiens
Database: Enrichr library LINCS L1000 Chem Pert
Set type: genes differentially expressed after treatment with a drug or compound
Resource: https://clue.io/

Up-regulated or higher (32):
- ARFGAP1 (ARF GTPase activating protein 1)
- ATN1 (atrophin 1)
- ATP2C1 (ATPase secretory pathway Ca2+ transporting 1)
- CLCNKB (chloride voltage-gated channel Kb)
- DNMT1 (DNA methyltransferase 1)
- EXOSC4 (exosome component 4)
- FSD1 (fibronectin type III and SPRY domain containing 1)
- GNL3L (G protein nucleolar 3 like)
- HBB (hemoglobin subunit beta)
- IL12A (interleukin 12A)
- INF2 (inverted formin 2)
- INTS9 (integrator complex subunit 9)
- KAZN (kazrin, periplakin interacting protein)
- KDM4A (lysine demethylase 4A)
- MACF1 (microtubule actin crosslinking factor 1)
- NPEPL1 (aminopeptidase like 1)
- PGAM1 (phosphoglycerate mutase 1)
- POLR1HASP (POLR1H antisense, pseudogene)
- PPP1R14B (protein phosphatase 1 regulatory inhibitor subunit 14B)
- PTPN21 (protein tyrosine phosphatase non-receptor type 21)
- QTMAN (queuosine-tRNA mannosyltransferase)
- REEP4 (receptor accessory protein 4)
- RPA1 (replication protein A1)
- RREB1 (ras responsive element binding protein 1)
- TBC1D1 (TBC1 domain family member 1)
- ZNF10 (zinc finger protein 10)
- ZNF783 (zinc finger protein 783)
- ZNF787 (zinc finger protein 787)
- ZNF79 (zinc finger protein 79)
- ZNHIT3 (zinc finger HIT-type containing 3)
- ZNHIT6 (zinc finger HIT-type containing 6)
- ZSCAN12 (zinc finger and SCAN domain containing 12)

Down-regulated or lower (17):
DHRS2 BMP2K HCG4B EIF4B BCAN ASAP3 ATXN1 CIB2 BDH2 NUP188 LMF2 AAK1 COX5A CAPRIN2 FAM120A RETREG2 BAHD1
